Organism: Homo sapiens
Source: KnockTF
Method: differential expression after knockdown or knockout of a transcription factor or cofactor; direction is not given

Most changed genes, in the source's order (500):
MYEF2, SLC35F5, RHCG, AGR2, P2RY10, FOXRED2, CMKLR2, OLFM4, SI, BTF3P11, CYP2R1, CSF3, EPCIP, HNRNPA3P1, LY75, LOC1720, VNN1, SAMSN1, GPR20, CPVL, MBL2, SPATA1, CYTIP, KNL1, PI3,
MCF2L2, IBSP, TLR7, TOX3, NGFR, KIR3DL1, ZNF471, ID2B, ATP4B, ABCA8, GUCY2C, PDE6H, CD3D, IGFBP1, ZNF41, KRT4, MEGF8, TPTE, ESPN, IL18R1, TMEM158, MYH3, HEMK2, EBF2, CTNNA3,
RNF32, ARHGEF26, H3C11, IL12A, KLRC4, C3orf36, NEFM, PGR, ZBBX, POLH, ATP6V0A4, DNASE2B, APOL1, DYM, KCTD12, CDH5, RAB40A, PRKACG, CNGB3, DKK2, CCL16, GNRH1, PCDHA10, CHST8, XYLT1,
TFEC, SLC16A4, IGFBP2, SLC26A4, CHRM2, A2M, ADH1C, TRPM1, CYP2F1, ALOX15B, APOF, PNLIPRP2, ANP32D, ETV2, CDH11, IFI44L, SLC17A6, CA5A, TEF, CBLN1, PALMD, KRT6A, HPGDS, CCR6, SLC37A1,
ESRRB, ADGRE2, GYPE, SLC15A3, FGF17, GPR39, PTHLH, HMX1, RAB3GAP2, PRR5L, FLCN, LILRB5, DNMT3A, C5AR1, SERPIND1, SLC12A1, OR11A1, SCN4A, NR3C2, KRTAP1-3, UCN, FHL5, ABCG5, PVALB, HAS2,
UGT8, NPVF, ANPEP, MDM4, PKD2L1, SLC25A31, CEP295, KLK10, HP, VIL1, NSG2, SCN9A, PEX5L, MAML3, IL13RA2, CFH, RNFT1, DEPP1, IL33, PID1, KHDRBS3, THSD4, SOX14, SALL1, LOC100130331,
CX3CR1, KLHL11, CLDN16, HSD17B3, SPRR1B, IL24, CES1P1, ANO1, ZNF613, RPL3L, GPR3, PAQR5, TESC, IL9, PDE5A, KCNA4, CHRD, ZPBP, CD1D, CFD, ERO1B, IL1B, ZNF80, CHRM4, SPRR3,
FEZF2, DAZL, LRRN3, ZNF81, CYP2A13, SCGB1A1, ART4, C1QA, NEUROG1, PTGS2, KLK3, MXRA5, SLC27A6, DLK1, PTPN22, NLRP2, DPPA4, GABRB3, H1-5, CD5L, DDX43, SLC2A10, C9, IL4, DGCR5,
ACR, CFAP70, PDE12, RIMBP2, CXCL14, MYLK3, GPR6, IL2, CNIH3, VTCN1, GALK1, IGLL1, BST1, RAPGEF4, FBXO40, AP4E1, SYNPO2L, HEY2, SRPK3, PDZD2, SLC22A3, PSORS1C1, NOVA2, NMUR1, WNT8B,
LPO, LSP1, KCNH1, PDZRN3, EXOC6B, H2AC17, SPRR1A, UTF1, ANGPT4, PGBD5, VPREB1, ST3GAL1, IGFBP3, IKZF2, F2R, CBARP, PRKN, PLA1A, NUDT1, DNAJC15, ZNF350, SERPINB2, PKD2L2, COL16A1, TECTA,
ANXA10, NBR2, SLITRK5, PXDN, KCNJ6, ADAM2, DMRT1, TMEM121, GLB1L, TNP1, GOLGA6A, LHX6, H2AC4, SLC22A6, ADGRL3, POU4F3, GUCY1B2, TNFRSF11B, PDHA2, FZD10, NALF1, PSG2, LILRA3, PRR16, MATN4,
SLC9A5, GAB2, ROR2, WNT2, HDC, DLGAP1, MFAP2, ALPK1, RERGL, ZNHIT2, H2BC11, POLM, ECE2, MKRN3, USH2A, ACKR5, AKAP5, PLEKHO2, AVP, FGF16, EFNB3, PARD6B, KRT23, POU3F3, BAALC,
DSC1, NHERF2, NIN, PER3, RAD21L1, ADRA2C, CSTA, NYNRIN, MYCT1, IQSEC2, TNFRSF11A, KIAA0087, CHRM5, FRMPD4, GLI1, OMP, JCHAIN, COG7, ZIC3, OR2F2, TSHZ2, MS4A6A, ASGR1, PDCD1LG2, L1CAM,
ZNF329, LRP1B, HAPLN2, ALX3, BTC, AZGP1P1, ASPN, SPRR2B, HSD11B2, NLGN3, RAMP2, CYP39A1, SLC18A1, JMJD4, SCRT1, AGXT, INHBA, TEKT2, MAGIX, GABARAPL3, DSC3, ENPP4, TRIB2, KRT32, HLA-DRA,
HS3ST3A1, AKR1C3, PDE8B, DSCR4, TLR5, GLRA2, TEX12, CRIP2, KIF13A, APBB1, KISS1, SLC5A12, PCBP3, KLHL28, CD86, TRAPPC10, ZFP2, SH3GL2, CFHR5, MGP, MYH1, APBB1IP, KIT, FCHO1, DDX25,
MYRIP, OR51E2, RNASE3, GPRC5C, UGT2A3, DGCR6L, FEZ1, MYOZ3, ADRA2A, CCR3, DGKB, COL11A1, TNF, HTR4, MYOM1, ABCB1, GNA14, VCAM1, PSTPIP1, CLTCL1, GH2, DPYS, ANKRD36BP2, MAGEH1, ANKRD34C,
ART3, SLC2A2, S100A5, ERCC4, INE1, EFNB1, TMEM59L, CEP15, TENT5C, VPS50, RCAN2, PPP1R3C, LRRC19, CUBN, REN, CCL22, MSLN, ATP6V1B1, EGF, HOXC5, KANK3, CITED1, CALCRL, CD101, PDK1,
TNS4, MPZ, CILK1, AGTR2, ANO3, FLT1, GPR37, LILRP2, PYY2, POU5F1B, BMP6, MYO3A, ONECUT1, CYP27B1, SLC19A4P, TEX13A, ELOVL4, EPB41L4A, FCGBP, GPR25, GRM5, PTPRR, PKP1, TM4SF20, TSHR,
RETN, PAK5, SERGEF, OTC, SLC6A1, CTAG2, LIMD2, SEMG2, LY6G6E, MMP15, TSPYL5, MYH7B, TTR, ZNF750, CDKL2, KLF8, TFF3, PLAAT4, GPR171, ADAMTS2, FKBP5, HOXB13, UTS2, C1QTNF3, PRND,
EDIL3, FGA, CYP19A1, C22orf31, DEPDC5, TCL1B, MYBPC2, IFIT1, KCNF1, CA2, MAGEA11, COL17A1, ARSD, PRG2, NUDT4, KRT6B, SHISAL1, POU2F3, AGPAT4, ABCB4, S100A7, DAGLA, DIAPH3, CHD5, ST8SIA5

Perturbed factor: TP63 (DataSet_01_198)
